Set: Sciatic Nerves Zh3 Wt GSE159948 2
Species: Mus musculus
Database: Enrichr library RNAseq Automatic GEO Signatures Mouse
Study: GSE159948
Set type: genes differentially expressed between conditions of a GEO RNA-seq study

Up-regulated or higher (250):
Gm10335, Dtx1, Uba1y, Scml4, Lime1, Plxdc1, Gcg, Rarres1, Mgat5b, Fxyd7, Gpr183, Tnc, Kcnt1, A930009A15Rik, Cgref1, Arhgef19, Bcl2a1b, Padi1, Cspg5, Cdkn2a, Gpx7, Ccl3, Ptgds, Col2a1, Nt5e,
Pimreg, Cdr2l, Cdh10, AF529169, Thbs4, Vstm2a, Ggact, Lipc, Tmem202, Gm6158, H4c16, Ankrd63, Tbcb, B3galt5, Foxs1, Crlf1, Tgif1, Zmynd15, Dennd2c, Slco1a6, Ms4a7, Fam20c, Arc, Crispld1, Alx4,
Shisa8, A3galt2, Socs3, Tmem132c, Piwil4, Rgs16, Col11a2, Cacna1i, RP23-61O11.12, Egr3, Syne4, Fos, Pinx1, Reep2, Gm5786, Cd200r4, Dcbld2, Fstl3, Nptx2, P2ry14, Kcnd3, AI846148, Rab20, Gm9794, Pard6b,
Itgax, A2m, Pdrg1, Nkd2, Gm9396, Fosl2, Cebpd, Lgals3, Osr2, Txk, Lat2, Klc3, Crabp2, Sdc4, F2rl3, Zfp428, Ucn2, Slamf7, Metrn, Ptprn, Aplp1, Adamts19, Gm10073, Rap1gap, Ngf,
Etv4, Entrep3, Sh3gl3, Adgrb2, Ripor3, Gtpbp3, Col28a1, Arpc1b, Pde6d, Tnni3, Gcnt4, Hipk4, Styx, Zdhhc18, Yju2, Wif1, Phlda1, Gm15931, Crocc2, Rpain, Lair1, Gjb5, Iglon5, Ip6k2, Egr1,
Gpnmb, Ubash3b, Etv1, Trem2, Pak4, Shh, Tyro3, Apoc2, Tubb3, Paqr5, Fat3, Meox1, Sh3bp2, Prss57, St8sia2, Maged2, Emid1, Rab3b, Gm12091, Epyc, Scgb1a1, Itih3, Tmem198b, Clca3a2, Cpne7,
Cacna1b, Kl, Cxcl1, Matn2, Mapre3, Phyhipl, Gm10051, S100a4, Src, Cd300c2, Col1a1, Gfap, Sh2d5, Chst8, Cthrc1, Wnt6, Kcnip2, Spata18, Cplx2, Sphk1, Gpr137c, Thy1, Pnma8b, Atp6v0d2, Gdf11,
Lingo1, Gm2026, Zan, Marcksl1, Gm7206, Timp1, Bambi, Brsk1, Cxcl10, Kctd5, Rpsa-ps10, Hspa2, Adam11, Ddit4, Tead3, Gm14822, Clcf1, Ccl2, Rpl21-ps6, Dclk1, Agap2, Ncs1, Ptrh1, Havcr2, Gm44705,
Ccl7, Ctxn1, Tgm1, Six6, Acsbg3, Cyb5r3, Gng3, Rdh10, Adam5, Ajap1, Cdhr4, Hbegf, Gm21811, Gm8624, Ccnd1, Armc2, Aebp1, AC139131.1, Bax, Corin, Cacna1h, Vps51, Lrfn2, Lgr6, Galnt6,
AI182371, Mia, Oaf, Apod, Cx3cr1, Fbn2, Uck2, Rpl39-ps1, Etnk2, Lum, Ggt7, Rpl10a, Adat3, Casp4, Wfdc18, Xkr7, Scamp2, Cybrd1, Cyb561d2, Gm10146, Rsph9, Gm12411, Rnf207, Exoc3l4, Gadd45a

Down-regulated or lower (250):
Gbp10 Btnl2 Gm15280 Akap19 Fbln1 Clec10a Itih2 Myh10 Unc5b Gimap6 Apol9a Cyp2ab1 Slfn3 Mtss1 Sprn Fmod Gm7331 Gm21985 Lmod1 Mall C7 Lmntd1 Cd209f Ccl19 Bco1
Fras1 Ccdc152 Plin5 Clec4a1 Gja8 Tbx5 Pdk1 Chrna2 Sirt5 Zfpm2 Pappa2 Xpo4 Gm7666 Gm5431 Ccn5 Svep1 Cd163 Gm10171 Pln Mgl2 Rgs4 Prox1 Pi16 Dnaaf8 Aplnr
Cd209g Lmx1a Ass1 Spon1 Rps23rg1 Serpinb8 Idi1-ps1 Igsf1 Bmper Mgat4a Anxa11 Chrnb3 Acad10 Dkk2 Acot2 Heg1 Xlr4c Ica1 Asgr2 Pon1 Aox1 Gas1 Mpped2 Wnt2b Slc28a2
En1 Igfbp3 Mrc1 Kcnmb1 Ablim1 Gm10600 GM45233 Cadps Kdr Acadl Fcna Fgf18 Gbp6 Ablim3 Vegfd Aspn Abhd18 Ssh2 Ptgis Ephx2 Pm20d2 Gstk1 Gvin2 Mark1 Atp2a2
Oas2 Lgi2 Tat Scube2 Acaa2 Cdh9 Ech1 Pdlim1 Gm5859 Ppara Smpdl3b Xdh Nat8l Tmem88 Inpp4b Samhd1 Wnt10b Prdm8 Papss2 Bmp2 Ackr4 Spata31f1b Ptprr Lrrn4cl Fam167a
Pcdh12 Xlr4b Myom3 Ints6 Sfrp1 Ern1 Irf7 Gm13302 Ano3 Angptl1 Itga11 Ivd Col6a5 Sema3c Dhrs4 Inca1 Suclg2 Alms1-ps1 Pde3a Pla2g2d Gm14434 Gsto1 Dact2 Fndc1 Calhm6
Unc93a2 Eln Gm4925 Gm45234 Ighv6-3 Pdgfd GM11518 Ccdc85a F13a1 Icos Ackr2 Gabra3 Phf11b Fam221a Il1r2 Fam174b Cmah Igf2 Plau Rgs7 RP23-74O12.6 Vwa3a Cpb1 Slc9a4 Rorb
Slfn5 Ppp1r1a Cited1 Mnmip1 Ifi206 Tcf15 Ccdc60 Pcolce2 Gm4787 Gm13301 4930578G10Rik Tnfrsf11b Emilin2 Cdon Lrrc36 Ccl24 Ca8 Bhmt Adh7 Hcn4 Cdh17 Ccl19-ps4 C1qtnf9 Plbd1 Sult1e1
Smpd3 Gvin-ps4 Grtp1 Rassf9 4932414N04Rik Adamts8 Fhl5 Pla2g4a Fcamr Hpse Wnt5b Akr1c14 Lpl N4bp2l1 Acadm Cth Ifi203 Trim30a Zfp966 Bdh2 Mfap4 Gm5460 Gucy1a2 Gbe1 Acsl1
Idh2 Dpp4 Anpep Lrba Hsdl2 Cfh Pcnx4 Grb7 Chpt1 Cdc50b Gm18609 Ren1 Etfa Plac8 Prrx1 Pde2a Prnp Ppip5k1 Sfrp2 Ms4a8a Entpd5 Gm43302 Mmp3 Agtr2 Arhgap6
